Gene list: CPC010 MCF7 24H-ncgc00010428-03-10.0
Species: Homo sapiens
Database: Enrichr library LINCS L1000 Chem Pert
Set type: genes differentially expressed after treatment with a drug or compound
Resource: https://clue.io/

Up-regulated or higher (39):
ADAM20, ADH5, AGK, AKIRIN2-AS1, AKR1A1, APBA1, AQP4, ARL6IP1, ATAD2, ATXN1, BHLHE40, BHMT2, BMP10, CSF2RA, CYP51A1, DCTN1, DERA, DLGAP2, DMWD, DYNC2LI1, ENPP1, EPOR, FBXO9, FDFT1, GDF3,
GNAT1, HCN2, IFT122, ITGAE, KRT31, LMO4, MVB12B, PPP1R15A, PYCR3, RERGL, SMNDC1, SNCA, SPEN, TAF1D

Down-regulated or lower (28):
- ABHD2 (abhydrolase domain containing 2, acylglycerol lipase)
- ACTB (actin beta)
- ADRA1A (adrenoceptor alpha 1A)
- AMD1 (adenosylmethionine decarboxylase 1)
- ASB4 (ankyrin repeat and SOCS box containing 4)
- AURKA (aurora kinase A)
- BABAM2 (BRISC and BRCA1 A complex member 2)
- BBS4 (Bardet-Biedl syndrome 4)
- C1QA (complement C1q A chain)
- C2orf68 (chromosome 2 open reading frame 68)
- CAPZA2 (capping actin protein of muscle Z-line subunit alpha 2)
- CCDC144A (coiled-coil domain containing 144A)
- CDC16 (cell division cycle 16)
- CENPC (centromere protein C)
- CES3 (carboxylesterase 3)
- COL4A3 (collagen type IV alpha 3 chain)
- DHFR (dihydrofolate reductase)
- DR1 (down-regulator of transcription 1)
- DUSP3 (dual specificity phosphatase 3)
- EFR3B (EFR3 homolog B)
- EXOC2 (exocyst complex component 2)
- IFNA2 (interferon alpha 2)
- KLF3-AS1 (KLF3 antisense RNA 1)
- MPZL1 (myelin protein zero like 1)
- PMEPA1 (prostate transmembrane protein, androgen induced 1)
- SPDEF (SAM pointed domain containing ETS transcription factor)
- TNFRSF9 (TNF receptor superfamily member 9)
- WASF3 (WASP family member 3)
